Organism: Homo sapiens
Source: Enrichr library LINCS L1000 Chem Pert
Set type: genes differentially expressed after treatment with a drug or compound
Resource: https://clue.io/

Up-regulated or higher (70):
- ACO2 (aconitase 2)
- AHNAK (AHNAK nucleoprotein)
- ALDH7A1 (aldehyde dehydrogenase 7 family member A1)
- ANKRD26 (ankyrin repeat domain 26)
- APOOL (apolipoprotein O like)
- ASCL1 (achaete-scute family bHLH transcription factor 1)
- CAPZA2 (capping actin protein of muscle Z-line subunit alpha 2)
- CCHCR1 (coiled-coil alpha-helical rod protein 1)
- CCNC (cyclin C)
- CCND2 (cyclin D2)
- CEP170 (centrosomal protein 170)
- CEP57 (centrosomal protein 57)
- CFH (complement factor H)
- CGA (glycoprotein hormones, alpha polypeptide)
- COLGALT2 (collagen beta(1-O)galactosyltransferase 2)
- CYP51A1 (cytochrome P450 family 51 subfamily A member 1)
- DDX17 (DEAD-box helicase 17)
- DIMT1 (DIM1 rRNA methyltransferase and ribosome maturation factor)
- DNAI2 (dynein axonemal intermediate chain 2)
- DPM2 (dolichyl-phosphate mannosyltransferase subunit 2, regulatory)
- DTNA (dystrobrevin alpha)
- ECHDC1 (ethylmalonyl-CoA decarboxylase 1)
- FPGS (folylpolyglutamate synthase)
- GMFB (glia maturation factor beta)
- GNAI3 (G protein subunit alpha i3)
- GYG2 (glycogenin 2)
- HAVCR1 (hepatitis A virus cellular receptor 1)
- HEBP1 (heme binding protein 1)
- HIGD1B (HIG1 hypoxia inducible domain family member 1B)
- HIGD2A (HIG1 hypoxia inducible domain family member 2A)
- HLTF (helicase like transcription factor)
- HOXA11 (homeobox A11)
- HSPA13 (heat shock protein family A (Hsp70) member 13)
- HSPG2 (heparan sulfate proteoglycan 2)
- IGHM (immunoglobulin heavy constant mu)
- ING1 (inhibitor of growth family member 1)
- ITCH (itchy E3 ubiquitin protein ligase)
- ITGA2B (integrin subunit alpha 2b)
- JUN (Jun proto-oncogene, AP-1 transcription factor subunit)
- KBTBD2 (kelch repeat and BTB domain containing 2)
- KCND3 (potassium voltage-gated channel subfamily D member 3)
- KNG1 (kininogen 1)
- KPNA6 (karyopherin subunit alpha 6)
- KPNB1 (karyopherin subunit beta 1)
- LHCGR (luteinizing hormone/choriogonadotropin receptor)
- LSM14A (LSM14A mRNA processing body assembly factor)
- MAPRE3 (microtubule associated protein RP/EB family member 3)
- MARS1 (methionyl-tRNA synthetase 1)
- NALF2 (NALCN channel auxiliary factor 2)
- NCAPD2 (non-SMC condensin I complex subunit D2)
- NOS2 (nitric oxide synthase 2)
- NR2E3 (nuclear receptor subfamily 2 group E member 3)
- OGT (O-linked N-acetylglucosamine (GlcNAc) transferase)
- OPLAH (5-oxoprolinase, ATP-hydrolysing)
- PGRMC1 (progesterone receptor membrane component 1)
- PLEKHH3 (pleckstrin homology, MyTH4 and FERM domain containing H3)
- PODNL1 (podocan like 1)
- PPA1 (inorganic pyrophosphatase 1)
- PPFIBP1 (PPFIB scaffold protein 1)
- PRDM16 (PR/SET domain 16)
- PTMA (prothymosin alpha)
- PTPA (protein phosphatase 2 phosphatase activator)
- RPAIN (RPA interacting protein)
- SIGLEC8 (sialic acid binding Ig like lectin 8)
- SOX4 (SRY-box transcription factor 4)
- SPICE1 (spindle and centriole associated protein 1)
- SYNRG (synergin gamma)
- TANC2 (tetratricopeptide repeat, ankyrin repeat and coiled-coil containing 2)
- TM4SF1 (transmembrane 4 L six family member 1)
- ZNF365 (zinc finger protein 365)

Down-regulated or lower (43):
ABCC8 ABHD5 ACKR4 ACSBG1 ADAM28 AMBN ARF1 BEX4 CASK CETN3 COG7 CPS1 CYLD CYP17A1 DDR1 DHRS2 DPYD DSCR4 EPB41L1 EPRS1 ERAP1 FAM184A FBXW7 FEN1 GABRA4
GAR1 GATA3 GCAT GRB10 HHEX ICAM3 IL1B JPT2 KXD1 MELK MVB12B PSMC6 RBMS1 RFC2 TFDP1 TRIB1 UFM1 ZMIZ1

Set: CPC018 A549 6H-ha-1004-10.0
